Organism: Rattus norvegicus
Source: Enrichr library DrugMatrix
Set type: genes differentially expressed in rat or human cells and tissues after a compound
Resource: https://ntp.niehs.nih.gov/drugmatrix/

Up-regulated or higher (351):
Aadat, Abat, Acaa2, Acadl, Acat1, Acly, Acp3, Acsm2, Actl6a, Adtrp, Auh, Alb, Amacr, Ammecr1l, Anapc11, Anp32a, Anxa1, Apcs, Apoe, Aqp7, Arpc1a, Aspa, Atp5f1c, Atp5mc1, Atp5mc2,
Atp5pb, Atp5po, Atp6v0b, Atp6v1f, Atraid, Bbs2, Bcap31, Bckdhb, Bdh2, Bkgd, Bles03, Bola3, Brk1, Btf3l4, C18h18orf32, C1galt1c1, C1h11orf58, C1qb, C5h1orf210, Ca2, Calb1, Calm2, Calm3, Calml4, Camk1,
Cbr4, Ccn2, Cct2, Cdh1, Cdo1, Ces1c, Cfl1, Ciao2a, Ciao2b, Cib1, Cldn3, Clic5, Cltc, Cltrn, Cmbl, Col4a5, Commd6, Comt, Cox5a, Cox7b, Cpa3, Cpq, Crem, Crot, Crym,
Cryz, Csrp1, Cstb, Ctbs, Cth, Ctsl, Cubn, Cxcl12, Cycs, Cyp51, Dao, Dcn, Dcxr, Ddc, Ddx27, Decr1, Defb1, Dnaja2, Dpys, Dram2, Dstn, Dus1l, Dusp11, Dusp7, Echs1,
Eif2s1, Eif4a1, Emc3, Ephx2, Erlin1, Exosc4, Fah, Fahd2a, Fam174a, Fbln5, Fbp1, Fcgrt, Fgf9, Fh, Fibp, Fkbp5, Fmc1, Fmo3, Folr1, Ftcd, Gadd45gip1, Gamt, Gatm, Gchfr, Gclc,
Gclm, Gdi2, Glrx3, Glyatl2, Gnmt, Gpx2, Gpx3, Grpel1, Gsr, Gsta2, Gsta3, Gstp1, Gtf2h5, Hadh, Herpud1, Hexa, Higd2a, Hmgb1, Hnmt, Hnrnpk, Hoga1, Hopx, Hpgd, Hprt1, Hsd17b10,
Hspa8, Hspbap1, Hspe1, Hypk, Iah1, Idh3g, Inmt, Itm2c, Kdelr2, Khk, Kifc1, Klk1b3, Kti12, Lactb2, Lama1, Lamp2, Ldhal1, Lgals1, LOC120101643, Ltap1, Lypla1, Lyplal1, Lyz2, Maged2, Mat2b,
Mccc1, Mcee, Mcrip2, Med21, Mgp, Mgst1, Mif, Mrpl15, Mrpl32, Mrpl41, Mrpl53, Mrpl9, Mrps23, Mtmr6, Napa, Nat8f3, Naxd, Ncbp1, Ndfip1, Ndufa3, Ndufb10, Ndufb11, Ndufb8, Ndufs2, Ndufs6,
Ndufs7, Ndufv2, Nek7, Nherf1, Nit2, Nme1, Npc2, Npm1, Nr1h4, Nudt16l1, Odc1, Olfml1, P4hb, Park7, Pbld1, Pdcd2, Pdcd6, Pdcd6ip, Pde6d, Pdzk1ip1, Pebp1, Pef1, Pfdn5, Plekhf1, Plpbp,
Pc, Polr2g, Ppcs, Ppp1ca, Ppp1cc, Ppp2ca, Prdx1, Prdx2, Prkar1a, Prodh2, Prph, Prpsap2, Psat1, Psma2, Psma6, Psmb10, Psmb3, Psmb4, Psmb7, Psmc2, Psph, Pts, Rab11a, Rab29, Rab5if,
Ran, Rarres2, Rbbp7, Rbm3, Rbp1, RGD1565157, RGD1565889, Rheb, Rho, Rhoc, Rida, Rnaset2, Rnf7, Rpl10, Rpl13a, Rpl32, Rpl35a, Rps10, Rps11, Rps15, Rps19, Rps5, Rps6, Rps7-ps20, Rps8,
Rpsa, RT1-Da, RT1-DMb, Scn1b, Scoc, Sctr, Sdf4, Sec11a, Selenof, Selenoh, Selenop, Sephs2, Serpina3c, Sertad1, Skic8, Slc25a3, Slc25a33, Slc25a4, Slc2a5, Slc38a3, Slc40a1, Slc66a2, Slc6a18, Slco1a1, Slco1a8,
Smim26, Snx2, Sod1, Spag9, Spp1, Ssr2, Ssr3, Stmn1, Stx18, Sult1e1, Taf11, Tagln, Tagln2, Tbce, Tgm2, Tgoln2, Timm10, Timm13, Timm23, Tmed2, Tmem14c, Tmem208, Tmem252, Tnfrsf12a, Tnfrsf9,
Tpt1, Trappc6a, Trir, Tsc22d3, Tsku, Tspan8, Tst, Tuba1b, Txn1, Txndc12, Txndc15, Umod, Ung, Upb1, Uqcrc2, Use1, Uxt, Vmp1, Vps29, Washc3, Wls, Ybx1, Yrdc, Ywhae, Ywhah,
Zfyve21

Down-regulated or lower (249):
Abhd14b, Abhd17c, Acox1, Acss2, Acy1, Adam15, Agpat1, Ahcy, Ak3, Akap17a, Akr1a1, Akr1b1, Akr7a3, Amfr, Anapc5, Ankrd13c, Apoo, Arhgef18, Arl2bp, Arl8b, Atp2b1, Atp5f1a, Atp5mc3, Atp6ap2, Atp6v1a,
Atp6v1c1, Atrnl1, Avpr2, Bach1, Banf1, Bckdk, Bri3, Btbd1, Btbd2, C13h1orf115, C17h6orf62-ps1, C1qbp, Camk2n1, Cbx6, Ccdc47, Ccni, Cd74, Cdc50a, Cdhr5, Cdipt, Cela1, Cisd1, Cisd3, Clcnka, Cmtr1,
Cndp1, Cnpy3, Coa5, Commd8, Cops9, Copz1, Cpd, Crtap, Ctbp1, Ctdsp1, Cul3, Cxxc5, Cyp2e1, Ddit4l, Ddx6, Degs1, Dek, Dio1, Dpp4, Dusp3, Echdc1, Eci3, Eef2, Enpep, Entpd4,
Epcam, Esd, Etnk1, Fbh1, Flna, Fos, Fth1, Fuom, G6pc1, Gabarap, Galnt2, Gars1, Gbe1, Gk, Glod5, Glul, Gnb1, Gpm6a, Gstt3, H1f0, Hao2, Hbs1l, Hip1, HIST1H4B, Hk1,
Hmga2, Hmgn1, Hnrnpm, Hsbp1, Hspa5, Ibsp, Id2, Igfbp5, Immt, Ip6k1, Irf2bpl, Isyna1, Jade1, Kank1, Kcna2, Kctd6, Kgd4, Kiaa1191, Klc1, Kmt5c, Lamp1, Larp4b, Lman2l, LOC302085, Lrp2,
Lrpap1, Macroh2a1, Maf, Mag, Manba, Mavs, Mbd3, Med1, Micos10, Mpc1, Mpnd, Mrfap1, Mrpl28, Mrps16, Mrps33, Mtarc2, Ndufa5, Ndufaf8, Nid2, Nit1, Nomo1, Nptxr, Nr2f2, Nr2f6, Ola1,
Osbpl9, Osgin1, Pabir1, Pacc1, Pah, Pcbp1, Pck1, Pdgfa, Pdk2, Pecr, Perp, Pgam1, Pgk1, Pgrmc1, Pklr, Plau, Plbd2, Plpp3, Pmvk, Pnpla2, Popdc2, Psmd2, PTHR1, Ptprj, Pttg1ip,
Pyroxd2, Rab11b, Rbis, Rbpms2, Rere, Retsat, RGD1564906, Rhot1, Rnf10, Rnpep, Rpl23, Rpl6, Rps17, Rps20, Rps3a, S100a1, Sdcbp, Sdhb, Secisbp2l, Sert1, Sf3b2, Sft2d2, Sgta, Slc17a5, Slc19a1,
Slc22a12, Slc22a2, Slc25a10, Slc25a52, Slc3a1, Slc4a4, Slc6a8, Smad5, Smim7, Smpd1, Sostdc1, Spp2, Sptbn1, Sptlc1, Srrm2, Dst, Sumo3, Sypl1, Tacr1, Taldo1, Tardbp, Tceal9, Thada, Tmem176a, Tmem50b,
Tns1, Trappc1, Trappc13, Trim28, Tsc22d1, Tspan3, Txnip, Uap1l1, Uba3, Ube2z, Uqcrh, Uso1, Vdac2, Vegfa, Wbp2, Wdfy1, Wdr13, Wdr83os, Wsb2, Xpo7, Xylb, Zfp219, Zfp36l1, Zfp36l2

Gene set: (R)-Bicalutamide-1400 mg/kg in CMC-Rat-Kidney-5d
